Set: MET_knockout_251_GDS3148
Species: Homo sapiens
Database: Enrichr library Kinase Perturbations from GEO
Study: GDS3148
Set type: genes differentially expressed after knockdown, knockout, mutation or overexpression of the named gene
Resource: http://www.ncbi.nlm.nih.gov/geo/

Up-regulated or higher (300):
KLHDC9, PDCD1, TMEM86B, PHLPP1, DEPTOR, ANKRD26, ACOX1, CKAP2L, SNTB1, ST6GALNAC6, DDIT4L, FYB1, GSTM1, TNNT3, RAD51B, CPT2, PEX2, RTN3, DTD2, IFT140, DPP8, CLDN15, KEAP1, ECHDC3, HGD,
GRHL1, HADHB, TXNRD2, CAMP, SNRPN, DCAKD, METTL8, FAM168A, MARCHF8, PLK4, CBLC, RAD51D, COQ9, HDAC8, BDH1, F8, CEACAM1, FRK, RMND5B, FUT2, PREPL, DIAPH3, UIMC1, TRAPPC6A, CYB5A,
BCL2L13, SLC25A20, SMIM20, FZD7, RCAN1, ZNF445, NMNAT1, DECR2, SDHAF1, LRRC18, CCDC91, IL33, CLYBL, NUBPL, SNX21, TRAP1, GPC6, DCAF11, ATOH7, PDZRN3, ABCA2, AKAP13, HDHD3, C6orf89, MARCHF3,
PON2, HPS1, PRICKLE2, NHLRC2, PCBD1, F10, MMUT, CUEDC2, PDYN, CPN1, FABP9, DUSP8, PRF1, ARSG, STRN4, CD86, ALPL, PPM1A, SH2D4A, YARS1, FIBP, TMT1B, BCAT2, LCN10, ACBD6,
MAP1A, PFN3, RAB13, GSTA5, LPIN2, NUDT7, CCR2, PGCKA1, THRSP, AIP, PDK2, CNPY2, MRGPRX2, AS3MT, ZBP1, SLC67A1, SCNM1, ERP27, FDXR, CYBRD1, IDUA, SORBS3, PIGR, TDRP, PLCB3,
SPINK4, MATCAP2, ARHGEF3, ZNRF1, RND3, BMERB1, C1QB, MAGI3, ROBO1, ENTPD5, BHMT2, PRR14, TCERG1L, QKI, SDF4, KRT23, KYNU, MAF, ABHD11, RHBDD1, TMPRSS6, SLC9A2, SHC3, LRWD1, ABCA3,
TMEM176A, ATP9B, CHI3L1, RBPMS, UFD1, PGLYRP2, SLC25A23, PIK3R1, MPND, MSRA, IGFBP4, ANKS3, SIRT5, MGMT, SORD, PLPP6, TULP3, HOOK1, GABRR2, SLC16A11, MRO, ALDH1A1, COL4A2, CLNK, GAS2,
ACOT9, GSTA3, ADH1C, APC, NRG4, CABCOCO1, SLC9A4, SEMA4G, PTOV1, TMEM175, ZFP62, SERPINB7, DHCR7, AOX1, PSMG1, SLC30A3, PAPSS1, TCEANC2, ZFPL1, NFE2L2, GJB2, NAGK, RCBTB2, PROS1, HFE,
ACADVL, YIPF1, CREG1, SEC24D, ACOX2, PXMP4, SERPINB9, TNFSF10, CEBPA, DNAJB4, SLC35B2, CAT, VNN1, SLC48A1, GAS6, URB1, SDHAF3, CREB3L3, EPHX1, DEXI, PLA2G10, SLC10A2, OR1J1, WDFY3, CMBL,
DPP4, NUDT16L1, HMGCS2, FOXO3, USP20, MOB2, MTARC2, MDFIC, KCNH2, TMEM167B, CABLES1, SLC30A6, TEFM, GCKR, CHRNA1, PDE2A, ATP8B2, PTPN13, SUCLG2, FMO5, ADK, NFYB, NDUFAF3, GPAM, CROT,
SPEG, UBE2D3, SLC24A2, NLN, TIMP2, F9, CLDN2, MARVELD2, ABCA8, HTATIP2, FBP1, ACY3, FADD, SORBS1, AMOTL1, PCCB, CD164L2, SNUPN, ABCB6, C9, FPGT, GUCD1, PLCD4, SH3GL1, DXO,
IFTAP, SNX7, CHST11, DOCK6, MPC1, LRG1, CCS, ARHGEF26, AP1S1, PHF1, ZSCAN12, SPTSSA, KRT5, ID2, LURAP1L, DMBT1, NCKIPSD, TTC39C, C2orf72, ANO10, VRK3, RAPSN, SLC45A2, QDPR, SLC38A3

Down-regulated or lower (300):
GRAMD2B, PELI1, AHCY, RFLNB, CWC27, CNOT4, IL1RAP, SNAI3, PTPRE, ENHO, PGM3, TMED10, TEX9, MRPL38, ARID4B, ABL2, TCIM, CHD1, EHD1, DNAJC10, LTBP3, H19, C8orf33, LPIN3, SLC35F6,
STARD3NL, DLGAP1, CHML, ARL8B, DYSF, PBDC1, SOX9, ATXN7L1, UPP1, APPL2, TMEM41B, SPRR3, COMMD2, MMP3, RPS6KA4, MCM4, MSANTD3, CRELD2, FAM220A, PRPH2, CNDP2, CNOT7, CASTOR2, CERS5, DDHD1,
ELK3, UBE2J1, RIPK1, CEP97, SNX6, LMBR1, VPS37B, OSTF1, BSPRY, GRIN2B, BLVRA, SIPA1, FOXQ1, XRCC2, STAT4, PGM2, KLF5, SHMT2, TAF1C, RTKN, NRP2, CADM1, MAST4, ULK4, TBL3,
TRMT6, EXO1, ARRDC5, POLR3E, RPL23, EFNB2, CYTH2, ZMYND19, EIF4E, CREB1, MAFF, CASP6, KRT27, ZFAND2A, NRBP1, FNTB, SLCO1C1, MSH2, GLRX, NXPH3, HILPDA, WASHC1, REG4, DPF1, SACK1G,
GTF2H1, WNT9B, REST, PCLAF, WFS1, SMOX, FHL2, AUH, DNAJC21, CLMB, STK33, ARID3A, FURIN, PDGFA, ECE2, HSD17B6, ETV6, TEX101, PPME1, COMMD4, APBB2, AMMECR1, ZNF251, MRGPRX3, STAM2,
AKR1E2, CIRSR, RO60, VSIG2, BROX, SEC24B, INTS10, PAM, SFMBT1, EEIG2, NKAIN1, SOCS5, FBLIM1, LSM11, AK5, TNNI1, BZW2, FBLN2, MSL2, PTPRN2, SLC6A4, HPCAL1, CTNNA2, LAMTOR3, TMEM39A,
TYROBP, GORAB, DCP1A, MAP3K2, RRAD, ERCC1, SLC12A2, OLIG2, LYSMD4, CACNB4, ACKR2, SCN10A, VPS72, ABCG1, LSM3, DDI1, SYDE1, ABHD13, RAD52, FZD9, PLOD3, PCSK2, AVP, TMEM68, FOSB,
NFASC, PAG1, CORT, RRP15, VANGL2, HMX1, PRP4K, ANKS1B, FZD4, TLX3, PLK3, POFUT2, CETN2, OGFR, NCF1, GUCA2B, CDC25C, NFAT5, AKR1B1, TPD52L1, RUVBL2, STAG3, PHGDH, LMBR1L, DCAF7,
TEX30, RNF24, LDLRAD4, ABCG8, S100A13, BIN1, DNAAF2, FAM89B, BAZ2A, KIF3A, TCF7L2, NDRG1, AP1S2, TIPARP, ATP6V0B, LSP1, SLC7A6OS, MRPL46, TUBB3, DNAJC1, PDCL, ADARB1, NUP107, RBM12, PDCL2,
EEPD1, ACSBG1, CDH17, RCC1L, USP11, GJB3, EIF2B2, TAF12, CYRIB, AKAP19, NGF, SIKE1, ITGA3, RBMS2, PPIF, MRPL47, RIPOR2, SYT17, CA13, MED30, LRRC4, TCF23, CLIP3, MRE11, CHLSN,
SCG5, CTSS, SDAD1, CYTH3, MSH3, SMCR8, SLC35A4, ZNF672, ABCB11, KCTD10, CLIC1, ADAM19, SKA1, KRT7, TM4SF1, CDCA7L, CKS1B, DLK2, MASP2, TIMP1, SLC26A6, ITLN1, DCUN1D3, AIG1, IER3IP1,
P2RY12, MYO3A, TEN1, ZEB1, PTPN9, COPZ2, SERTAD2, EMP1, RNF19B, ASPSCR1, GGCT, NHLH2, CALB1, CDK20, CDKN2B, AP1M2, BLTP3B, ATAD2, KSR1, HOMER3, RIOK2, HOMER1, PTCHD4, IFT43, CCDC12
